# CRCGN008_HEPG2_24H:D20

Organism: Homo sapiens
Source: Harmonizome dataset Carcinogenome Chemical Perturbation Carcinogenicity Signatures
Set type: small molecule perturbation
Association: gene-small molecule perturbation associations by differential expression of gene following small molecule perturbation
Measurement: gene expression by L1000 assay

citral 20.3 um perturbation at 24 h in HEPG2 (Carcinogenome)

Increased expression (35):
RAB21 PMM2 LAGE3 INPP4B JADE2 CBR3 TAC4 GSTZ1 MYLK NUDT9 RRS1 EPN2 CCL2 STIMATE CHN1 ANO1 KCNK1 CCNF SSBP2 CDK19 DCUN1D4 GPATCH8 GARRE1 CEMIP2 NLRP2B
ECD FAM174C ZNF589 HAT1 MTFR1 TBP CEP57 ACP3 NMU EPHA3

Decreased expression (26):
- LDHD (lactate dehydrogenase D)
- INPP1 (inositol polyphosphate-1-phosphatase)
- ALDH1A1 (aldehyde dehydrogenase 1 family member A1)
- USP6NL (USP6 N-terminal like)
- DSG2 (desmoglein 2)
- TARBP1 (tRNA guanosine 2 -O-methyltransferase TARBP1)
- PCNA (proliferating cell nuclear antigen)
- CCNB2 (cyclin B2)
- CCNB1 (cyclin B1)
- CDC20 (cell division cycle 20)
- GNAS (GNAS complex locus)
- MAPK13 (mitogen-activated protein kinase 13)
- ALDH7A1 (aldehyde dehydrogenase 7 family member A1)
- CDC25B (cell division cycle 25B)
- ATF5 (activating transcription factor 5)
- SPAG4 (sperm associated antigen 4)
- ST6GALNAC2 (ST6 N-acetylgalactosaminide alpha-2,6-sialyltransferase 2)
- SCCPDH (saccharopine dehydrogenase (putative))
- SLC7A5 (solute carrier family 7 member 5)
- DNAJC15 (DnaJ heat shock protein family (Hsp40) member C15)
- STXBP1 (syntaxin binding protein 1)
- PIGZ (phosphatidylinositol glycan anchor biosynthesis class Z (Gwada blood group))
- CBLN1 (cerebellin 1 precursor)
- CSRNP3 (cysteine and serine rich nuclear protein 3)
- MACROH2A2 (macroH2A.2 histone)
- NGFR (nerve growth factor receptor)
